Generation Rfx2 Testicular Transcriptomes GSE63130 1
Mus musculus, Enrichr library RNAseq Automatic GEO Signatures Mouse

Study: GSE63130
Set type: genes differentially expressed between conditions of a GEO RNA-seq study

Up-regulated or higher (250):
Parp3 Myof Robo3 Neu2 Tnfrsf21 Vgll4 Prr16 Inpp4b Pou2f3 Lims1 Bend7 Ptprk Trac Gm5796 Prrt2 Dbn1 Zfp933 Rph3a Tnni3 Aplf H2-T23 Aipl1 Ckb-ps1 Ddx3y Epb41l4a
Csf2rb2 Sec14l2 2700099C18Rik Cyb5r4 Cryaa Kmo Nsrp1 Gabrb3 4930486L24Rik Sergef Cyb561d1 Fh1 Cdcp3 Gm5305 Slc35f4 Gm29427 Fbxo47 Pcdhb4 Ntan1 Cacng7 Fgf10 Nmrk1 Hs6st3 Gm12715 Faim2
Gpr15lg Gm10620 Ppp4r3a Dapl1 Afap1l1 Gnaz Shbg Tnfrsf11b Csad Cd48 Sbsn Col5a1 Htr3a Chrna5 Gm26661 Flt1 Zfp874a Rassf9 Cplx4 Gkn2 BC049352 Atp12a Mgat4c Aknad1 H2-M10.3
H2-Q7 Slc13a4 Ros1 Pcsk1 Mns1 Cfap119 Pin1rt1 Zfp442 Elf5 Or14j6 Dpf3 A930011G23Rik Tfb1m Ptms Tapbpl Bend5 Adamts16 Gm6408 Uck2 Zfp719 Zfp459 Gm14594 Sv2b Rpgrip1l Tram1l1
Pcdhb3 Gstm4 Cpa2 Slfn8 Ntmt2 Agbl4 H2-Q6 Dmbt1 Tas1r1 Epha6 Tubb2a Ubash3b Fam221b Sco2 Rrh Pemt Rorc Zfp711 Gm1043 Tmtc4 9330151L19Rik Ccdc18 Gm12097 Tex29 Ppie
Smarcad1 A530064D06RIK Apbb1 Ggact Rgs7 Flacc1 Vil1 Mnx1 Gpcpd1 Kctd4 C330018D20Rik Ift74 Or13c7e Rassf6 Gm6370 Dsg1b Camk4 Caln1 Fbxo5 E330034G19Rik Masp1 Apol7e Klk1b7-ps Isg20 Ddx31
Cdh20 Gm3558 H2-DMb1 Baiap2l2 Prrx1 Ilkap Clk1 Gad1 Sars2 4930563I02Rik Gm10167 Fgb Tns4 Plac8 Pld4 Gm7732 Scp2 Adamtsl2 Zfp458 Klhl6 Adgrl4 Itgax Gm17175 Catsper4 Notch4
Qtgal Hhat Ccdc93 H2-Q5 Dsg1c Insc Lrrtm1 Mgam Celf4 Elapor2 Gm21596 Or9s23 Crot Gm5565 Cpsf4l Plcxd2 Trdn Ntrk3 Krt6b Osgin2 Trpc7 Fam3d Dmrta2 Rpl35 Cnga4
Psmc6 Faap20 Klhl31 Npb Exoc3l4 Zfp937 Upp2 Katna1 Tm6sf1 Grb7 Gpn1 Mybpc1 Cdkl4 Capn3 Sptlc3 Sgcd Nup43 H2-K1 Abca13 Prex2 Apol7b Pla2g4c Zfp429 Mboat2 Gm6356
Dscc1 AI593442 Stxbp3 Josd2 Ribc2 Gm7736 Apold1 Epgn Ift81 Il1a Nudt13 Fchsd1 Ccl1 Penk Pkp1 Dsg1a Ca4 OLFR13 Slfn10 Hoxa9 Galnt17 Ush1c Tlr4 H1f10 Spock3

Down-regulated or lower (250):
1700008O03Rik, 1700012B09Rik, 1700018F24Rik, 1700024G13Rik, 1700109H08Rik, 4930402K13Rik, 4930444P10Rik, 4930562C15Rik, 4933402D24Rik, Abhd16b, Adam11, Adam21, Adam26a, Adam39, Adap1, Adgrf3, Adgrl3, Agtr1a, Aldh3b1, Aldh3b2, Aldh3b3, Ankmy1, Ankrd7, Hap1, Apobec4,
Apoh, Arhgef10l, Arl13a, Armc2, Atp2c2, Atp6v1b1, B4galt2, BC100451, Bean1, Bpifa3, Btbd16, C7, Ca2, Cacng8, Camk1g, Capsl, Catip, Ccdc110, Ccdc146, Ccdc175, Ccdc180, Ccdc198, Ccdc24, Ccdc40, Ccdc42,
Ccdc74a, Cdk20, Cdkl1, Cep131, Cfap107, Cfap157, Cfap161, Cfap43, Cfap45, Cfap46, Cfap53, Cfap70, Cfap91, Chgb, Cibar2, Cimap1b, Cimap1c, Cimip1, Cimip2c, Ckmt2, Clxn, Cmpk2, Cntn6, Col14a1, Coxfa4l2,
Cxcr5, Cyp2u1, D130043K22Rik, Daw1, Dbndd1, Dcdc2a, Dio1, Dlgap3, Dnah10, Dnai2, Dnali1, Drc1, Drc2, Drc7, Ebf2, Efcab10, Efhc1, Eif2b4, Epcip, Erich6, Esrra, Fam131a, Fam161a, Fbxw26, Fem1al,
Fgd2, Fmnl1, Fndc3c1, Gdap1, Gfra4, Glipr1l1, Gm12695, Gm1758, Gm31532, Gm3182, Gm35549, Gm42791, Gm4871, Gm6244, Gm7337, Gm9837, Got1l1, Gpc1, Gpr162, Gtf2a1l, Hnf1b, Hpcal4, Il11, Il33, Inpp5d,
Iqub, Itga1, Jph4, Katnal1, Kcng4, Kif6, Krt73, Larp6, Lca5l, Limd1, Lkaaear1, Lmntd2, Loxl1, Lrrc10b, Lrrc23, Lrrc34, Lrrc43, Lrrc78, Lrriq4, Lpcat4, Mgat4f, Mipep, Ms4a13, Ms4a20, Necab2,
Neurl1a, Ngfr, Npas4, Nr1h3, Odad2, Or2ag2b, Or2y1g, Orai2, Otud3, Pcdh1, Pcnx2, Pdgfa, Pdzk1ip1, Pias1, Pik3cd, Pitpnm1, Pp2d1, Ppargc1a, Ppp6r2, Prdm8, Prkcz, Prl3c1, Prss43, Prss44, Pwwp4d,
R3hcc1, Rab27a, Rabggta, Rasal3, Rfx3, Rhobtb2, Rnf112, Sag, Rogdi, RP23-413F14.3, RP24-160I20.1, Rsph10b, Rsph14, Rsph9, Rtn1, Samt2, Samt2b, Samt4, Saxo4, Sel1l2, Sema4a, Sh2d6, Slc14a2, Slc22a12, Slc6a7,
Slco1a7, Smpdl3a, Spag8, Spata18, Spats1, Spef2, Srcin1, Srxn1, St8sia5, Stk33, Syna, Tafa4, Tekt4, Tektip1, Tektl1, Tex21, Tex44, Tex55, Tln2, Tmc1, Tmem130, Tmem178b, Tmem190, Tmem231, Tmem89,
Tmod2, Tnc, Trbc2, Trpm6, Tsga10ip, Ttc16, Ttc22, Ttc29, Ttc6, Ttll3, Ttll6, Usp12, Wdr38, Wdr95, Wdr97, Xirp1, Zdhhc14, Zfp13, Zfp423, Zfp474, Zfp57, Zfp667, Zmynd10, Zscan10, Zswim2
